Organism: Homo sapiens
Source: BioGRID ORCS
Library: CRISPRn Metabolically Focused Library (Wood, 2019) (CRISPRn, knockout, Cas9)
Format: Pool, negative selection
Genes scored: 2325
Analysis: Log2 (TS)
Hit criterion: Score.1 (Gene-level Three Score (TS)) < -0.914
Study: Lin KH (2019), PMID 30773463

Hits (193):
- PPP6C: Gene-level Three Score (TS) -3.24
- ATP5F1A: Gene-level Three Score (TS) -3.07
- UQCRC2: Gene-level Three Score (TS) -3.03
- TPI1: Gene-level Three Score (TS) -3.02
- ENO1: Gene-level Three Score (TS) -2.82
- HSD17B10: Gene-level Three Score (TS) -2.66
- NDUFA13: Gene-level Three Score (TS) -2.49
- NDUFA2: Gene-level Three Score (TS) -2.37
- RPL14: Gene-level Three Score (TS) -2.33
- NDUFS1 (NADH:ubiquinone oxidoreductase core subunit S1): Gene-level Three Score (TS) -2.29
- GFPT1: Gene-level Three Score (TS) -2.26
- CYCS: Gene-level Three Score (TS) -2.18
- TXNRD1 (thioredoxin reductase 1): Gene-level Three Score (TS) -2.07
- PTPMT1: Gene-level Three Score (TS) -2.06
- NDUFV1: Gene-level Three Score (TS) -2.04
- G6PD (glucose-6-phosphate dehydrogenase): Gene-level Three Score (TS) -2.03
- ALAS1: Gene-level Three Score (TS) -2.03
- NDUFS7: Gene-level Three Score (TS) -1.96
- PFAS: Gene-level Three Score (TS) -1.94
- COX10: Gene-level Three Score (TS) -1.94
- PMM2: Gene-level Three Score (TS) -1.93
- RPS4X: Gene-level Three Score (TS) -1.93
- NDUFA9: Gene-level Three Score (TS) -1.92
- SLC38A2: Gene-level Three Score (TS) -1.91
- SEPHS2: Gene-level Three Score (TS) -1.91
- CTDNEP1: Gene-level Three Score (TS) -1.89
- GCLC: Gene-level Three Score (TS) -1.87
- UGP2: Gene-level Three Score (TS) -1.84
- NDUFB10: Gene-level Three Score (TS) -1.83
- COX17: Gene-level Three Score (TS) -1.82
- ATP5F1C: Gene-level Three Score (TS) -1.81
- PPA1: Gene-level Three Score (TS) -1.77
- NDUFA1: Gene-level Three Score (TS) -1.76
- DHRSX: Gene-level Three Score (TS) -1.75
- ACAD9: Gene-level Three Score (TS) -1.74
- RPL18A: Gene-level Three Score (TS) -1.74
- RPS11: Gene-level Three Score (TS) -1.74
- COX15: Gene-level Three Score (TS) -1.73
- RPL38: Gene-level Three Score (TS) -1.72
- GOT2: Gene-level Three Score (TS) -1.72
- NDUFB11: Gene-level Three Score (TS) -1.71
- ATP5F1B: Gene-level Three Score (TS) -1.71
- NDUFS2: Gene-level Three Score (TS) -1.71
- UMPS: Gene-level Three Score (TS) -1.69
- CERS2: Gene-level Three Score (TS) -1.69
- RPL12: Gene-level Three Score (TS) -1.69
- DTYMK: Gene-level Three Score (TS) -1.68
- NDUFA8: Gene-level Three Score (TS) -1.67
- UQCRC1: Gene-level Three Score (TS) -1.65
- COQ6: Gene-level Three Score (TS) -1.65
- RPS15: Gene-level Three Score (TS) -1.63
- NDUFA6: Gene-level Three Score (TS) -1.62
- GALE: Gene-level Three Score (TS) -1.61
- PPP2CA: Gene-level Three Score (TS) -1.6
- RPS8: Gene-level Three Score (TS) -1.59
- RPS7: Gene-level Three Score (TS) -1.58
- NDUFB6: Gene-level Three Score (TS) -1.58
- RPL4: Gene-level Three Score (TS) -1.58
- NDUFB7 (NADH:ubiquinone oxidoreductase subunit B7): Gene-level Three Score (TS) -1.57
- PGK1: Gene-level Three Score (TS) -1.52
- RPL13: Gene-level Three Score (TS) -1.51
- GMPPB: Gene-level Three Score (TS) -1.51
- ATP5F1D: Gene-level Three Score (TS) -1.51
- VCP: Gene-level Three Score (TS) -1.51
- VDAC2: Gene-level Three Score (TS) -1.51
- NDUFS3: Gene-level Three Score (TS) -1.5
- NDUFA10: Gene-level Three Score (TS) -1.5
- NDUFAF1: Gene-level Three Score (TS) -1.5
- SDHA: Gene-level Three Score (TS) -1.5
- PIK3C3: Gene-level Three Score (TS) -1.5
- MGAT1: Gene-level Three Score (TS) -1.49
- PPP2R2A: Gene-level Three Score (TS) -1.49
- UROD: Gene-level Three Score (TS) -1.49
- HMGCR: Gene-level Three Score (TS) -1.48
- NDUFC1 (NADH:ubiquinone oxidoreductase subunit C1): Gene-level Three Score (TS) -1.48
- RPE: Gene-level Three Score (TS) -1.47
- SDHB (succinate dehydrogenase complex iron sulfur subunit B): Gene-level Three Score (TS) -1.45
- PMVK: Gene-level Three Score (TS) -1.45
- COA5 (cytochrome c oxidase assembly factor 5): Gene-level Three Score (TS) -1.45
- FXN (frataxin): Gene-level Three Score (TS) -1.44
- TRPM7: Gene-level Three Score (TS) -1.43
- DHODH: Gene-level Three Score (TS) -1.43
- RPL34: Gene-level Three Score (TS) -1.42
- PPP1CA: Gene-level Three Score (TS) -1.41
- NDUFC2: Gene-level Three Score (TS) -1.41
- CPOX: Gene-level Three Score (TS) -1.4
- RFK: Gene-level Three Score (TS) -1.38
- DLD (dihydrolipoamide dehydrogenase): Gene-level Three Score (TS) -1.37
- NDUFB4: Gene-level Three Score (TS) -1.34
- NDUFA11: Gene-level Three Score (TS) -1.34
- RPL36 (ribosomal protein L36): Gene-level Three Score (TS) -1.32
- RPS13: Gene-level Three Score (TS) -1.32
- XPO1: Gene-level Three Score (TS) -1.32
- PAICS: Gene-level Three Score (TS) -1.31
- MPI: Gene-level Three Score (TS) -1.3
- NDUFAF4: Gene-level Three Score (TS) -1.28
- SPTLC1: Gene-level Three Score (TS) -1.28
- NDUFB9: Gene-level Three Score (TS) -1.28
- TKT (transketolase): Gene-level Three Score (TS) -1.28
- COX11: Gene-level Three Score (TS) -1.28
- DLST: Gene-level Three Score (TS) -1.28
- ACSL4: Gene-level Three Score (TS) -1.27
- ATP2C1: Gene-level Three Score (TS) -1.25
- UROS: Gene-level Three Score (TS) -1.25
- CS: Gene-level Three Score (TS) -1.24
- ATP5F1E: Gene-level Three Score (TS) -1.23
- UQCRB: Gene-level Three Score (TS) -1.23
- ALDOA: Gene-level Three Score (TS) -1.22
- MSMO1: Gene-level Three Score (TS) -1.22
- DAD1: Gene-level Three Score (TS) -1.21
- FECH: Gene-level Three Score (TS) -1.2
- NDUFAF3: Gene-level Three Score (TS) -1.2
- PSMD7: Gene-level Three Score (TS) -1.2
- NDUFS8: Gene-level Three Score (TS) -1.2
- SLC7A1: Gene-level Three Score (TS) -1.19
- NDUFA3: Gene-level Three Score (TS) -1.18
- PGAM1: Gene-level Three Score (TS) -1.18
- SUPV3L1: Gene-level Three Score (TS) -1.18
- NDUFS5: Gene-level Three Score (TS) -1.17
- HMGCS1: Gene-level Three Score (TS) -1.17
- RRM1: Gene-level Three Score (TS) -1.17
- HMX1 (H6 family homeobox 1): Gene-level Three Score (TS) -1.15
- CDC25B: Gene-level Three Score (TS) -1.15
- GSS: Gene-level Three Score (TS) -1.15
- PDXK: Gene-level Three Score (TS) -1.14
- GLS (glutaminase): Gene-level Three Score (TS) -1.14
- PPA2: Gene-level Three Score (TS) -1.13
- SLC17A5: Gene-level Three Score (TS) -1.13
- SOD2: Gene-level Three Score (TS) -1.13
- ACO2: Gene-level Three Score (TS) -1.13
- SLC25A46: Gene-level Three Score (TS) -1.12
- BRD8: Gene-level Three Score (TS) -1.12
- PKM: Gene-level Three Score (TS) -1.12
- RPL23A: Gene-level Three Score (TS) -1.12
- RRM2: Gene-level Three Score (TS) -1.12
- PTGES3: Gene-level Three Score (TS) -1.12
- IMPDH2: Gene-level Three Score (TS) -1.11
- ITPK1: Gene-level Three Score (TS) -1.11
- ABCE1 (ATP binding cassette subfamily E member 1): Gene-level Three Score (TS) -1.09
- COASY: Gene-level Three Score (TS) -1.09
- FDXR: Gene-level Three Score (TS) -1.08
- RPS6: Gene-level Three Score (TS) -1.08
- SLC25A3 (solute carrier family 25 member 3): Gene-level Three Score (TS) -1.08
- RPL7A: Gene-level Three Score (TS) -1.07
- HMBS: Gene-level Three Score (TS) -1.07
- PPCDC: Gene-level Three Score (TS) -1.06
- SURF1: Gene-level Three Score (TS) -1.06
- SCO2: Gene-level Three Score (TS) -1.06
- SEPHS1: Gene-level Three Score (TS) -1.05
- SCO1: Gene-level Three Score (TS) -1.04
- UGCG: Gene-level Three Score (TS) -1.04
- GCSH: Gene-level Three Score (TS) -1.04
- SLC25A26: Gene-level Three Score (TS) -1.03
- RPS18: Gene-level Three Score (TS) -1.03
- SLC25A32: Gene-level Three Score (TS) -1.03
- USP39: Gene-level Three Score (TS) -1.03
- IDI1: Gene-level Three Score (TS) -1.02
- ATIC: Gene-level Three Score (TS) -1.02
- ELOVL1: Gene-level Three Score (TS) -1.01
- PPAT: Gene-level Three Score (TS) -1
- PPP1CC: Gene-level Three Score (TS) -0.999
- PGM3 (phosphoglucomutase 3): Gene-level Three Score (TS) -0.999
- RPL37: Gene-level Three Score (TS) -0.998
- SLC4A2: Gene-level Three Score (TS) -0.997
- NDOR1: Gene-level Three Score (TS) -0.994
- RPL37A: Gene-level Three Score (TS) -0.993
- ALAD (aminolevulinate dehydratase): Gene-level Three Score (TS) -0.992
- RPL3: Gene-level Three Score (TS) -0.99
- GPX4: Gene-level Three Score (TS) -0.985
- SQLE: Gene-level Three Score (TS) -0.981
- ATPAF2: Gene-level Three Score (TS) -0.98
- RPL19: Gene-level Three Score (TS) -0.978
- SMC3 (structural maintenance of chromosomes 3): Gene-level Three Score (TS) -0.976
- NDUFB5: Gene-level Three Score (TS) -0.976
- NDUFB8: Gene-level Three Score (TS) -0.968
- COX20: Gene-level Three Score (TS) -0.968
- DHFR: Gene-level Three Score (TS) -0.966
- PDE12: Gene-level Three Score (TS) -0.96
- SF3B3: Gene-level Three Score (TS) -0.952
- RNGTT: Gene-level Three Score (TS) -0.951
- GANAB: Gene-level Three Score (TS) -0.95
- PTPN11: Gene-level Three Score (TS) -0.943
- SF3B5: Gene-level Three Score (TS) -0.942
- PTPN6: Gene-level Three Score (TS) -0.941
- RPS14 (ribosomal protein S14): Gene-level Three Score (TS) -0.939
- COQ5: Gene-level Three Score (TS) -0.937
- CYC1: Gene-level Three Score (TS) -0.934
- SLC11A2: Gene-level Three Score (TS) -0.934
- HCCS: Gene-level Three Score (TS) -0.933
- SLC35A2: Gene-level Three Score (TS) -0.932
- DOLPP1: Gene-level Three Score (TS) -0.922
- PYROXD1: Gene-level Three Score (TS) -0.921
- SDHC: Gene-level Three Score (TS) -0.917

Screen: Increased drug resistance in THP-1, Venetoclax
Cells: THP-1 (Monocytic Leukemia Cell Line)
Setup: Drug Exposure, 4 Weeks, Venetoclax
Phenotype: response to chemicals
